Set: CPC006 PC3 6H-cyclosporine-10.0
Species: Homo sapiens
Database: Enrichr library LINCS L1000 Chem Pert
Set type: genes differentially expressed after treatment with a drug or compound
Resource: https://clue.io/

Up-regulated or higher (32):
FRS3, KAT8, GDI2, MVB12B, C5, BATF, CCL25, ADD3, ENSA, YJU2, ADH5, MNAT1, CHST5, ITGA4, CDH3, AK2, C1orf56, CNTN1, CRTAP, DSG2, SASH3, ASS1, NOTCH1, ACTN2, POLD4,
NAXD, CLN5, NR4A3, SOX11, RPA2, EPN2, HSD17B11

Down-regulated or lower (18):
TIMP3, NRIP3, ANKRA2, KIF18B, CCL5, APOE, NPR2, ZNF83, PPP1R17, TMEM230, GAPDH, ENPP1, ZNF821, BRD4, HLA-DRA, ACKR1, HEMK1, ATXN2L
